Organism: Homo sapiens
Source: Harmonizome dataset LINCS L1000 CMAP Signatures of Differentially Expressed Genes for Small Molecules
Set type: small molecule perturbation
Association: gene-small molecule associations by differential expression of gene following small molecule perturbation
Measurement: gene expression by L1000 assay

Increased expression (95):
- COL5A2 (collagen type V alpha 2 chain)
- MT1X (metallothionein 1X)
- FOXO1 (forkhead box O1)
- SFN (stratifin)
- TIPARP (TCDD inducible poly(ADP-ribose) polymerase)
- ADM (adrenomedullin)
- STC1 (stanniocalcin 1)
- HLA-DRA (major histocompatibility complex, class II, DR alpha)
- GPR87 (G protein-coupled receptor 87)
- PGK1 (phosphoglycerate kinase 1)
- MMP12 (matrix metallopeptidase 12)
- DLX2 (distal-less homeobox 2)
- S100A4 (S100 calcium binding protein A4)
- OLFM4 (olfactomedin 4)
- TGFA (transforming growth factor alpha)
- AMIGO2 (adhesion molecule with Ig like domain 2)
- GJA1 (gap junction protein alpha 1)
- NDRG1 (N-myc downstream regulated 1)
- HLA-B (major histocompatibility complex, class I, B)
- HMOX1 (heme oxygenase 1)
- COXFA4L2 (cytochrome c oxidase hypoxia associated subunit FA4L2)
- PLAU (plasminogen activator, urokinase)
- CCL20 (C-C motif chemokine ligand 20)
- SLC2A5 (solute carrier family 2 member 5)
- TNFSF4 (TNF superfamily member 4)
- KRT13 (keratin 13)
- RELB (RELB proto-oncogene, NF-kB subunit)
- PGM1 (phosphoglucomutase 1)
- BNIP3L (BCL2 interacting protein 3 like)
- JUN (Jun proto-oncogene, AP-1 transcription factor subunit)
- GPI (glucose-6-phosphate isomerase)
- COL11A1 (collagen type XI alpha 1 chain)
- SLC16A1 (solute carrier family 16 member 1)
- KRT6A (keratin 6A)
- DDIT4 (DNA damage inducible transcript 4)
- GSN (gelsolin)
- LOXL2 (lysyl oxidase like 2)
- GPRC5A (G protein-coupled receptor class C group 5 member A)
- TRIM2 (tripartite motif containing 2)
- BHLHE41 (basic helix-loop-helix family member e41)
- DARS1 (aspartyl-tRNA synthetase 1)
- EGFR (epidermal growth factor receptor)
- AHNAK2 (AHNAK nucleoprotein 2)
- GCLC (glutamate-cysteine ligase catalytic subunit)
- P4HA2 (prolyl 4-hydroxylase subunit alpha 2)
- ERO1A (endoplasmic reticulum oxidoreductase 1 alpha)
- RNASE1 (ribonuclease A family member 1, pancreatic)
- GABRE (gamma-aminobutyric acid type A receptor subunit epsilon)
- BHLHE40 (basic helix-loop-helix family member e40)
- JAG1 (jagged canonical Notch ligand 1)
- AK4 (adenylate kinase 4)
- CA9 (carbonic anhydrase 9)
- SCARB1 (scavenger receptor class B member 1)
- FOSL1 (FOS like 1, AP-1 transcription factor subunit)
- TACC1 (transforming acidic coiled-coil containing protein 1)
- INHBA (inhibin subunit beta A)
- SERPINI1 (serpin family I member 1)
- RGCC (regulator of cell cycle)
- ELF4 (E74 like ETS transcription factor 4)
- PLAT (plasminogen activator, tissue type)
- GPX2 (glutathione peroxidase 2)
- PLAGL1 (PLAG1 like zinc finger 1)
- EPHA2 (EPH receptor A2)
- PLOD2 (procollagen-lysine,2-oxoglutarate 5-dioxygenase 2)
- P4HA1 (prolyl 4-hydroxylase subunit alpha 1)
- S100P (S100 calcium binding protein P)
- HLA-DQA1 (major histocompatibility complex, class II, DQ alpha 1)
- CAV1 (caveolin 1)
- CPE (carboxypeptidase E)
- KDM3A (lysine demethylase 3A)
- LDHB (lactate dehydrogenase B)
- SLC6A8 (solute carrier family 6 member 8)
- ENO2 (enolase 2)
- DDB2 (damage specific DNA binding protein 2)
- TMEM158 (transmembrane protein 158)
- PLAUR (plasminogen activator, urokinase receptor)
- IGFBP3 (insulin like growth factor binding protein 3)
- DUSP1 (dual specificity phosphatase 1)
- NT5E (5'-nucleotidase ecto)
- ENC1 (ectodermal-neural cortex 1)
- ANGPTL4 (angiopoietin like 4)
- HK2 (hexokinase 2)
- SULF1 (sulfatase 1)
- 1060P11.3
- ATP1B1 (ATPase Na+/K+ transporting subunit beta 1)
- SLC2A1 (solute carrier family 2 member 1)
- CEACAM6 (CEA cell adhesion molecule 6)
- ATP6V1D (ATPase H+ transporting V1 subunit D)
- BNIP3 (BCL2 interacting protein 3)
- PFKFB3 (6-phosphofructo-2-kinase/fructose-2,6-biphosphatase 3)
- VEGFA (vascular endothelial growth factor A)
- FAM162A (family with sequence similarity 162 member A)
- NOTCH1 (notch receptor 1)
- GBE1 (1,4-alpha-glucan branching enzyme 1)
- ZMAT3 (zinc finger matrin-type 3)

Decreased expression (53):
- ADISSP (adipose secreted signaling protein)
- BIRC5 (baculoviral IAP repeat containing 5)
- CDC20 (cell division cycle 20)
- CDKN3 (cyclin dependent kinase inhibitor 3)
- CENPA (centromere protein A)
- CKS2 (CDC28 protein kinase regulatory subunit 2)
- CLU (clusterin)
- CXCL12 (C-X-C motif chemokine ligand 12)
- DBF4 (DBF4-CDC7 kinase regulatory subunit)
- DLGAP5 (DLG associated protein 5)
- EIF5A (eukaryotic translation initiation factor 5A)
- EVL (Enah/Vasp-like)
- FRAT2 (FRAT regulator of Wnt signaling pathway 2)
- GALNT6 (polypeptide N-acetylgalactosaminyltransferase 6)
- GATA3 (GATA binding protein 3)
- GRWD1 (glutamate rich WD repeat containing 1)
- HMG20B (high mobility group 20B)
- HNRNPAB (heterogeneous nuclear ribonucleoprotein A/B)
- IGFBP4 (insulin like growth factor binding protein 4)
- IMPA2 (inositol monophosphatase 2)
- IRX5 (iroquois homeobox 5)
- KIF14 (kinesin family member 14)
- KIF20A (kinesin family member 20A)
- KPNA2 (karyopherin subunit alpha 2)
- LMO2 (LIM domain only 2)
- MRPL12 (mitochondrial ribosomal protein L12)
- MRPL3 (mitochondrial ribosomal protein L3)
- MRPS30 (mitochondrial ribosomal protein S30)
- NFIB (nuclear factor I B)
- NHERF1 (NHERF family PDZ scaffold protein 1)
- NR2F2 (nuclear receptor subfamily 2 group F member 2)
- PAFAH1B3 (platelet activating factor acetylhydrolase 1b catalytic subunit 3)
- PBK (PDZ binding kinase)
- PCCB (propionyl-CoA carboxylase subunit beta)
- PCLAF (PCNA clamp associated factor)
- PLK1 (polo like kinase 1)
- POLE2 (DNA polymerase epsilon 2, accessory subunit)
- PPP2R5A (protein phosphatase 2 regulatory subunit B'alpha)
- PROM1 (prominin 1)
- PSIP1 (PC4 and SRSF1 interacting protein 1)
- RFC2 (replication factor C subunit 2)
- RPA3 (replication protein A3)
- RPS11 (ribosomal protein S11)
- SHLD2 (shieldin complex subunit 2)
- SIX1 (SIX homeobox 1)
- SPDEF (SAM pointed domain containing ETS transcription factor)
- SRSF1 (serine and arginine rich splicing factor 1)
- STRA13
- TMPO (thymopoietin)
- TSPAN13 (tetraspanin 13)
- UBE2S (ubiquitin conjugating enzyme E2 S)
- XBP1 (X-box binding protein 1)
- YWHAE (tyrosine 3-monooxygenase/tryptophan 5-monooxygenase activation protein epsilon)

Set: BRD-K70161581_-666_MCF7_24.0_h_10.0_um
